# TP53RK knockdown 96h A549

Organism: Homo sapiens
Source: Enrichr library L1000 Kinase and GPCR Perturbations
Set type: genes differentially expressed after knockdown, knockout, mutation or overexpression of the named gene
Resource: https://clue.io/

Up-regulated or higher (299):
ABCD2 ACBD4 ADAMTS6 ADAMTS7 ADRA2B AICDA ALDH1L1 ANKRD49 ANKS1A AOC2 ARHGEF15 ARR3 ARSD ASIC2 ASIP ATN1 ATP5PB ATXN8OS B3GALT5 BBS7 BMP3 BMP8B BMPR1B BMX BTN3A1
C1QTNF1 C9ORF38 CA5BP1 CABP5 CACNA1C CACNA1E CADM3 CADPS CAPN10 CATSPERG CBFA2T2 CD40LG CDON CEBPE CEP41 CEP83 CFI CHRM4 CHRNE CNNM2 CNR1 COL14A1 COL5A3 CPLANE2 CRB1
CRHR2 CRYBA1 CRYBB2P1 CRYZL1 CTIF CTNNA3 CX3CR1 CYRIB DCAF1 DCAKD DEPDC5 DKFZP434A062 DNASE1 DOK3 DRICH1 DUSP21 DUX4L8 E2F4 EEF1E1 EFNA2 ELF4 EMX1 ERAP1 ERC1 ERN1
ETV2 EXOC2 FAM215A FAM234B FBXO21 FER FHL3 FOXD3 FYCO1 GALE GCKR GDF11 GFOD2 GHSR GNAT2 GOLGA8G GPATCH4 GPR162 GPR31 GRM4 GRM7 GUCY1A2 H2AC15 HBEGF HHLA1
HLA-DRB4 HLCS HOXA3 HOXB1 HOXB8 HPGDS HRH3 HS2ST1 HSPA12A HTR3B IFNA6 IGF2-AS IGFBP7 IL12RB1 IL16 IL18BP IL9 INO80D INTS1 IPO8 IQCK ITPKA JAK3 KCNA10 KCNA6
KCNC1 KCND1 KCNE1 KIAA1614 KIF1C KIF26B KLF11 KLF15 KLHL35 KMT2D LAIR2 LGI2 LINC00474 LINC03124 LOC100093698 LOC100131532 LOC100506571 LOC257152 LOXL3 LPCAT3 LRCH4 LRIT1 LRP2BP MAPK10 MAPK4
MAPK8 MAPKAPK5-AS1 MASP2 MED12 MED25 MGAT4B MIP MMP17 MMP27 MRPL41 MSRB1 MTMR10 MTSS2 MYT1 NADK NAPG NCALD NCF2 NCR1 NDOR1 NEK11 NHLH2 NLE1 NMRK1 NOL10
NPEPL1 NR5A1 NSUN6 NTN3 OPCML OR2S2 OR3A3 OSBPL7 OTOR P2RX6 PAAF1 PAMR1 PAX1 PCDHA10 PDE4B PDE6B PDE7B PDK2 PHAF1 PHEX PLAC4 PLEKHG3 PLXNB2 POLH POM121L2
POTEKP PPIL6 PPP1R10 PPP6R2 PREX2 PRKACG PSG9 PTCH2 PTPRH RAB11B RAD51B RAX RBFOX2 RBM8A RBMXL2 RCVRN RFX1 RGR RGS6 RNASE2 RPAP2 RREB1 RUBCN SAC3D1 SAMD4B
SCAND2P SCG2 SCGB1D1 SCN8A SCRT1 SEC31A SERPINA3 SGCD SH3GLB1 SHH SIGLEC8 SLC12A5 SLC12A6 SLC24A2 SLC26A1 SLC2A11 SLC38A7 SLC4A5 SLC6A7 SMAD5-AS1 SMIM2 SNRNP70 SNTG2 SNX29 SOS2
SPTB SSTR3 SUSD4 SYP SYT12 TAF1 TAS2R14 TAS2R7 TBC1D29P TBC1D30 TBX10 TECTA TEX13A TEX15 TEX41 THBS3 TIAM2 TLN1 TMEM165 TMEM8B TNFSF11 TNMD TOX TPSG1 TPT1P8
TREH TRIM46 TSHB TSNAXIP1 TTC38 TTLL1 UNC5C URB1 USP2 VANGL1 VENTX WNT6 WSCD1 ZNF177 ZNF205-AS1 ZNF407 ZNF415 ZNF419 ZNF518A ZNF654 ZNF81 ZNF814 ZNF821 ZNF862

Down-regulated or lower (300):
ABT1, ACP5, ADAR, ALKBH4, ALOX15, AMBRA1, ANAPC15, ANKS1B, AP5S1, APH1B, API5, ARHGAP17, ARHGAP33, ARL2, ARMC7, ARMCX3, ATOSB, ATP12A, ATP1A3, ATP1B1, ATP5F1A, ATP6V0A2, ATP6V1G1, AUNIP, BCKDHA,
BHLHE40, BIN3, BORA, BORCS8, BTN1A1, BUB1, BUD31, C11ORF48, C19orf53, C1orf174, CAMLG, CAMSAP1, CASKIN2, CASP8AP2, CASZ1, CCDC86, CCDC88C, CCL21, CCT2, CDC23, CDC27, CENPI, CEP135, CEPT1, CGREF1,
CLK3, CLTA, CLUL1, COQ8A, CRNN, CRY2, CSK, CT62, CTC1, CTSD, CYP2B7P, DCPS, DEXI, DGKB, DIS3, DLG4, DNAJC11, DPYSL4, DUOX1, DUSP14, DYRK1A, E2F1, EDA2R, EDF1, EGLN2,
EIF1, ELMO2, EMC3, EMSY, ENDOU, ERCC5, ERCC6L, ETS2, EVPL, EXOC6B, EXOSC2, F12, FANCG, FIP1L1, FKRP, FLJ11710, FUS, GABARAPL2, GABPA, GALK2, GAPVD1, GDF15, GPR135, GTF2A2, GTF2IRD1,
HAND2, HAUS5, HDGF, HEATR3, HGC6.3, HMGB3P1, HMGXB3, HNRNPUL2, HOXB3, HPS5, HSP90AB1, HSPA4L, HSPB1, HTR6, IARS2, ID1, IL18RAP, ILKAP, IMP3, IPO7, ITGAE, KDM3B, KHK, KIAA1661, KIDINS220,
KIR2DS5, KLC2, KLK13, KLRD1, KNOP1, KPNA2, KPNA3, KRT8, LAMP1, LARP4, LCMT1, LDHAL6B, LILRA1, LLGL2, LRRC47, LRRC75B, LSM5, LXN, MAGEB4, MAP3K7, MAPK1IP1L, MCM2, MCM3, MED13L, MLEC,
MPPED2, MRPL20, MRPS12, MRPS18A, MRPS34, MTHFR, MTO1, MYO1B, MYO1C, NAP1L4, NEK2, NFE2L2, NHEJ1, NIPSNAP1, NSD2, NSMCE4A, NUP188, NUP205, NUP50, OFD1, OGG1, OSGEPL1, OXA1L, OXCT2, PAK4,
PBLD, PCNP, PELP1, PHF3, PHOX2A, PIDD1, PIK3R4, PIN1P1, PIWIL1, PLCL2, PLK4, PLSCR4, PMS2P3, PNMA2, POLR2D, POLR2F, POLR3K, POU6F1, PPIP5K2, PRDX1, PRDX3, PRKAA2, PRRC2A, PRSS1, PRSS2,
PSD, PSME1, PTGDR, PTPRS, PUF60, RAB14, RAN, RBBP9, RBM26, RBM34, RBM39, RBM5, RCE1, RCN2, RECQL5, RIF1, RMI1, RNF40, RNF7, RNGTT, RPH3AL, RPLP0, RPLP1, RPN1, RPS13,
RPS14, RPS15, RPS2, RPS20, RPS7, RRAGA, SAP30L-AS1, SCAMP2, SEM1, SEPHS1, SETD2, SHC1, SIM1, SKP1, SLC16A5, SLC16A8, SLC22A2, SLC35B1, SMAGP, SMIM14, SNRPD2, SNX11, SP3, SPAG9, SPG21,
SPG7, SPRR2C, SPTBN2, STK11, STOML2, STX17, SYT2, TAF5, TAOK2, TBC1D9B, TBXT, TFPI2, TGS1, TM2D3, TMEM70, TMOD3, TNP1, TNPO3, TOP3A, TOPBP1, TOR1A, TP53TG5, TPI1, TRIP12, TSG101,
TSPAN14, TSPO2, TSR1, TTC28, TUBA4A, TYMS, UBA6, UBB, UCHL5, USP27X, VEGFB, VSIG10, VSTM4, WDR18, WDR76, ZCCHC8, ZFP36L1, ZGPAT, ZNF142, ZNF227, ZNF239, ZNF484, ZNF783, ZWINT, ZZEF1
